CPC019 VCAP 24H-BRD-K98856658-10.0
Homo sapiens, Enrichr library LINCS L1000 Chem Pert

Set type: genes differentially expressed after treatment with a drug or compound
Resource: https://clue.io/

Up-regulated or higher (63):
- ZWILCH (zwilch kinetochore protein)
- DTNA (dystrobrevin alpha)
- NR0B1 (nuclear receptor subfamily 0 group B member 1)
- HOXB8 (homeobox B8)
- PTBP2 (polypyrimidine tract binding protein 2)
- AGPAT4 (1-acylglycerol-3-phosphate O-acyltransferase 4)
- ESYT1 (extended synaptotagmin 1)
- DACT1 (dishevelled binding antagonist of beta catenin 1)
- CYP1A2 (cytochrome P450 family 1 subfamily A member 2)
- IL1R2 (interleukin 1 receptor type 2)
- GOLGA1 (golgin A1)
- AGPAT3 (1-acylglycerol-3-phosphate O-acyltransferase 3)
- STUM (stum, mechanosensory transduction mediator homolog)
- AKR1A1 (aldo-keto reductase family 1 member A1)
- ETAA1 (ETAA1 activator of ATR kinase)
- ADAM23 (ADAM metallopeptidase domain 23)
- H2BC21 (H2B clustered histone 21)
- AHR (aryl hydrocarbon receptor)
- ASCC3 (activating signal cointegrator 1 complex subunit 3)
- POGLUT2 (protein O-glucosyltransferase 2)
- CCDC144A (coiled-coil domain containing 144A)
- EPHA3 (EPH receptor A3)
- PLS1 (plastin 1)
- AKIRIN2-AS1
- PPID (peptidylprolyl isomerase D)
- ADCYAP1 (adenylate cyclase activating polypeptide 1)
- CDKN2D (cyclin dependent kinase inhibitor 2D)
- KAT8 (lysine acetyltransferase 8)
- C5 (complement C5)
- ESR1 (estrogen receptor 1)
- ATRAID (all-trans retinoic acid induced differentiation factor)
- CEBPZ (CCAAT enhancer binding protein zeta)
- TRIB3 (tribbles pseudokinase 3)
- IQCH (IQ motif containing H)
- CDK1 (cyclin dependent kinase 1)
- MEST (mesoderm specific transcript)
- APOE (apolipoprotein E)
- TDRD3 (tudor domain containing 3)
- PKP3 (plakophilin 3)
- ARHGAP19 (Rho GTPase activating protein 19)
- CREB1 (cAMP responsive element binding protein 1)
- KRT84 (keratin 84)
- IGHM (immunoglobulin heavy constant mu)
- HAVCR1 (hepatitis A virus cellular receptor 1)
- AKT1 (AKT serine/threonine kinase 1)
- KBTBD11 (kelch repeat and BTB domain containing 11)
- ALPG (alkaline phosphatase, germ cell)
- ZXDC (ZXD family zinc finger C)
- PPP2R5B (protein phosphatase 2 regulatory subunit B'beta)
- NR0B2 (nuclear receptor subfamily 0 group B member 2)
- GPER1 (G protein-coupled estrogen receptor 1)
- ZWINT (ZW10 interacting kinetochore protein)
- CDV3 (CDV3 homolog)
- ZFAND5 (zinc finger AN1-type containing 5)
- IQGAP1 (IQ motif containing GTPase activating protein 1)
- FKBP1A (FKBP prolyl isomerase 1A)
- ARHGAP12 (Rho GTPase activating protein 12)
- ARHGAP22 (Rho GTPase activating protein 22)
- SNHG20 (small nucleolar RNA host gene 20)
- CALM1 (calmodulin 1)
- ITIH3 (inter-alpha-trypsin inhibitor heavy chain 3)
- PTPN13 (protein tyrosine phosphatase non-receptor type 13)
- ADCK2 (aarF domain containing kinase 2)

Down-regulated or lower (37):
ACOT7, AFF1, ANXA11, ARHGAP15, BRCA2, CAPN2, CASP3, CD7, CDC42, CDHR5, CHI3L1, CNOT4, DNAJC9, DPP6, EED, FTCD, FXYD7, HAND2, HGFAC, HLA-DRA, HS6ST1, MBNL2, NR4A3, PSMG1, RFX5,
SHB, SMNDC1, SNTB2, SRC, ST7, TGFBR2, TPD52L2, TSPAN4, UBE3B, WNT6, ZSCAN12, ZSCAN16
